Gene set: salbutamol-3677
Species: Homo sapiens
Database: Harmonizome dataset CMAP Signatures of Differentially Expressed Genes for Small Molecules
Set type: small molecule perturbation
Association: gene-small molecule associations by differential expression of gene following small molecule perturbation
Measurement: gene expression by microarray

Increased expression (100):
- CD226 (CD226 molecule)
- CD55 (CD55 molecule (Cromer blood group))
- MINDY1 (MINDY lysine 48 deubiquitinase 1)
- AKAP12 (A-kinase anchoring protein 12)
- POU3F4 (POU class 3 homeobox 4)
- NDUFAF5 (NADH:ubiquinone oxidoreductase complex assembly factor 5)
- SPHK2 (sphingosine kinase 2)
- CFAP45 (cilia and flagella associated protein 45)
- TTC12 (tetratricopeptide repeat domain 12)
- SPRR2B (small proline rich protein 2B)
- HS3ST2 (heparan sulfate-glucosamine 3-sulfotransferase 2)
- PITPNC1 (phosphatidylinositol transfer protein cytoplasmic 1)
- PLEKHM1 (pleckstrin homology and RUN domain containing M1)
- PTGES (prostaglandin E synthase)
- DSC2 (desmocollin 2)
- PDE4D (phosphodiesterase 4D)
- PCDHA6 (protocadherin alpha 6)
- IL33R (interleukin 33 receptor)
- FGFR4 (fibroblast growth factor receptor 4)
- CLDN8 (claudin 8)
- NPTX2 (neuronal pentraxin 2)
- NTN3 (netrin 3)
- PPARD (peroxisome proliferator activated receptor delta)
- SIGLEC8 (sialic acid binding Ig like lectin 8)
- KHDRBS1 (KH RNA binding domain containing, signal transduction associated 1)
- AQP3 (aquaporin 3 (Gill blood group))
- DIO2 (iodothyronine deiodinase 2)
- DUSP1 (dual specificity phosphatase 1)
- CTNND2 (catenin delta 2)
- ATP8A2 (ATPase phospholipid transporting 8A2)
- KRT16 (keratin 16)
- APOBEC1 (apolipoprotein B mRNA editing enzyme catalytic subunit 1)
- RAB6B (RAB6B, member RAS oncogene family)
- PAOX (polyamine oxidase)
- ABCA1 (ATP binding cassette subfamily A member 1)
- ARHGAP28 (Rho GTPase activating protein 28)
- GK (glycerol kinase)
- CSGALNACT1 (chondroitin sulfate N-acetylgalactosaminyltransferase 1)
- MATN1 (matrilin 1)
- CD48 (CD48 molecule)
- DGCR5 (DiGeorge syndrome critical region gene 5)
- ANXA10 (annexin A10)
- KRT17 (keratin 17)
- TNFRSF25 (TNF receptor superfamily member 25)
- ADAMTS5 (ADAM metallopeptidase with thrombospondin type 1 motif 5)
- CXCL2 (C-X-C motif chemokine ligand 2)
- ITGAL (integrin subunit alpha L)
- NR5A2 (nuclear receptor subfamily 5 group A member 2)
- PDE4B (phosphodiesterase 4B)
- CEMIP (cell migration inducing hyaluronidase 1)
- SCIN (scinderin)
- RBM48 (RNA binding motif protein 48)
- CTH (cystathionine gamma-lyase)
- TRIM3 (tripartite motif containing 3)
- HIPK3 (homeodomain interacting protein kinase 3)
- TBL1X (transducin beta like 1 X-linked)
- SMOX (spermine oxidase)
- SRGAP3 (SLIT-ROBO Rho GTPase activating protein 3)
- S100P (S100 calcium binding protein P)
- KHSRP (KH-type splicing regulatory protein)
- MUC13 (mucin 13, cell surface associated)
- GUCA1A (guanylate cyclase activator 1A)
- HTR1F (5-hydroxytryptamine receptor 1F)
- STC1 (stanniocalcin 1)
- TAGLN3 (transgelin 3)
- GPRC5A (G protein-coupled receptor class C group 5 member A)
- PTHLH (parathyroid hormone like hormone)
- RAB26 (RAB26, member RAS oncogene family)
- RASL12 (RAS like family 12)
- ITPR1 (inositol 1,4,5-trisphosphate receptor type 1)
- FXYD2 (FXYD domain containing ion transport regulator 2)
- IL24 (interleukin 24)
- ZNF222 (zinc finger protein 222)
- HLA-DOB (major histocompatibility complex, class II, DO beta)
- ARNT2 (aryl hydrocarbon receptor nuclear translocator 2)
- ZNF362 (zinc finger protein 362)
- DMBT1 (deleted in malignant brain tumors 1)
- SERPINB3 (serpin family B member 3)
- BMP2 (bone morphogenetic protein 2)
- IL11 (interleukin 11)
- PRB1 (proline rich protein BstNI subfamily 1)
- NMBR (neuromedin B receptor)
- ISG20 (interferon stimulated exonuclease gene 20)
- TAOK2 (TAO kinase 2)
- KCNJ15 (potassium inwardly rectifying channel subfamily J member 15)
- ARL14 (ARF like GTPase 14)
- AGAP2 (ArfGAP with GTPase domain, ankyrin repeat and PH domain 2)
- TSC2 (TSC complex subunit 2)
- NPIPB15 (nuclear pore complex interacting protein family member B15)
- VPS50 (VPS50 subunit of EARP/GARPII complex)
- C3 (complement C3)
- OASL (2'-5'-oligoadenylate synthetase like)
- IL2RG (interleukin 2 receptor subunit gamma)
- HLCS (holocarboxylase synthetase)
- TENT5C (terminal nucleotidyltransferase 5C)
- FGF18 (fibroblast growth factor 18)
- IFNA14 (interferon alpha 14)
- PECAM1 (platelet and endothelial cell adhesion molecule 1)
- INSL4 (insulin like 4)
- CAMSAP1 (calmodulin regulated spectrin associated protein 1)

Decreased expression (99):
ADRB2, AMIGO2, APPL1, AURKC, BIRC3, C3orf52, CA5BP1, CBY1, CCN1, CCN2, CDHR2, CGREF1, CLEC2B, CLEC4E, CLIC3, CNTFR, CNTLN, CPED1, CPNE7, CUZD1, CWF19L1, DENND3, DNAJA4, DRC8, DRC9,
DSCAM, DYRK3, ELMO3, ERO1B, FBXO2, FGF1, FGF5, GBX2, GNG4, GNG7, GNL3LP1, GPR176, GRAMD2B, H2AC17, H3C8, HDAC9, HIVEP3, HOXC11, IFNA17, INHBB, INO80D, INPPL1, IQCC, KIF13A, LAX1,
LOC390998, LOC730101, MBNL3, MEFV, MFHAS1, MGAT4A, MMP3, MT1M, NPFFR1, NR3C2, NUS1P3, PAIP2B, PDZK1, PLAT, PLEKHB1, PLK2, PLPPR4, PLXNB3, PTGER2, PTK6, RAB3IL1, RCBTB2, RNF2, RUNDC3B, RWDD3,
S100A3, SCD5, SCN9A, SERPINE1, SLC22A14, SLC46A3, SMAD7, SMPD2, SPEG, SRD5A3, STAB2, SUN2, SYCE1L, SYNGR3, TBL1XR1, TFCP2L1, TMEM212, TRIM25, TSPAN8, TUBA3C, WT1-AS, ZNF175, ZNF667, ZNF675
